# BRD-K40175214_torin-1_MCF7_24_h_0.04_um

Organism: Homo sapiens
Source: Harmonizome dataset LINCS L1000 CMAP Signatures of Differentially Expressed Genes for Small Molecules
Set type: small molecule perturbation
Association: gene-small molecule associations by differential expression of gene following small molecule perturbation
Measurement: gene expression by L1000 assay

Increased expression (26):
1060P11.3, APOD, BCL2, CLEC2B, CLU, CP, CXCL10, CXCL9, FCGBP, FN1, GLUL, GPX3, HSD17B11, MARCKSL1, MTUS1, PCP4, PRUNE2, PTGS1, RBL2, RBPMS, SAT1, SORL1, SPOCK1, TXNIP, WT1,
ZFPM2

Decreased expression (19):
- PCNA (proliferating cell nuclear antigen)
- SFN (stratifin)
- FXYD3 (FXYD domain containing ion transport regulator 3)
- CPM (carboxypeptidase M)
- KRT6A (keratin 6A)
- ENO1 (enolase 1)
- CD58 (CD58 molecule)
- NR2F2 (nuclear receptor subfamily 2 group F member 2)
- ELF5 (E74 like ETS transcription factor 5)
- AQP3 (aquaporin 3 (Gill blood group))
- HOXC10 (homeobox C10)
- KRT17 (keratin 17)
- F13A1 (coagulation factor XIII A chain)
- FADS1 (fatty acid desaturase 1)
- FAS (Fas cell surface death receptor)
- JPT1 (Jupiter microtubule associated homolog 1)
- TFRC (transferrin receptor)
- CXCL2 (C-X-C motif chemokine ligand 2)
- MME (membrane metalloendopeptidase)
